Gene set: JMJD8
Species: Homo sapiens
Database: Harmonizome dataset CM4AI KOLF21J CRISPRi Gene Perturbation Atlas
Description: jumonji domain containing 8 (NCBI Entrez Gene Database, 339123)
Set type: gene perturbation
Association: gene-gene perturbation associations by differential expression of gene A following perturbation of gene B
Measurement: gene expression by RNA-seq

Increased expression (247):
MXRA5 GPR35 SRGN GJA3 NUDT18 SMPDL3A PCDHA2 CHRNA1 ADH1A C1orf87 CLCA1 LIX1 TNFRSF9 NPIPB9 TP63 DLL4 AGTR1 DNAI7 CCL25 UNC13C NRGN CERS3 KCNA5 GREP1 SPMIP7
OPRL1 SLC9C2 DPEP2 CSTL1 TM4SF20 TKTL1 SIGLEC7 CEP295NL LRRC53 SGCG PAX7 PDE7B ANKRD34A STRA8 MYO1G ZAP70 GRP CSNK2A3 TDO2 KIAA1755 EPHB3 ARSH TSHR BMP3 MPL
DIO1 SFTPB TDRD6 SHISA7 KCNE4 F2 NEUROG3 KIF2B SPDYE11 SULT1A4 SPDEF LRTM3 GPX5 CLDN16 FMO2 MLN TBC1D3B SLC2A2 LOC124901872 ABCC12 ROPN1L YIPF7 ZAR1 SEPTIN12 CCN5
TEDC1 GGTA1 VSIR H1-6 SLC7A13 TMOD4 ASB4 RNF183 LRRN4CL PLVAP SIX3 SIX6 LAPTM5 ZNF503 RXFP1 CELF6 ADIPOQ COL19A1 SVEP1 TNFRSF14 GDF9 LRRC73 LRRC70 C1QL2 ADGRG1
DMBX1 NPNT MSX1 TNNI1 NFE2 TFAP2A DQX1 SIGLEC11 LY9 CERKL CH25H GFI1B LYPD5 ENDOU TRIM7 PCDHGB5 PCDHGB4 MBOAT4 OR2T12 ERMN PLEKHS1 HSPB9 PRSS54 DMRT2 KLHL1
ASTL KLK15 TAT P2RY13 LMOD3 PCDHGA3 CGB2 COX6A2 IRGM NIPAL4 SLC32A1 AMN CAMK2B POU1F1 C2orf66 CYP2A6 ANKRD63 CTRB1 LMX1A NUTM2F GJC2 ISX ADGRF5 VWC2L LST1
ZNF648 EPN3 IL17A FGF16 C2CD4A TMEM88 MEIOB POU3F2 CNGB1 SDSL CFB MB CD5L SLC17A6 TGM5 CCDC70 OR52N2 C5orf46 MFNG IQCC MACF1 IFITM2 RPS9 ART3 GDPD3
USF2 TFPI2 RPL35 RTN4R HDDC2 SPECC1 SLC25A37 PKP4 RTRAF PPP2CA RPS3A MAPRE1 ZXDB IER5L TCP1 AFDN MESP1 ANKFN1 SLC4A3 WNK4 TMPRSS13 SHOC2 FLI1 CPED1 DDT
SLC23A1 GDF6 DDX56 CHAD COXFA4 POGLUT2 ZNF77 TDRD10 CD68 CHST5 PSMB3 SIK1 FGFR4 PMF1 RFT1 UBALD2 ANAPC15 MCM8 MICOS10 NOC2L DCAF15 MAP4K1 TRIM36 RNF114 ELMOD3
OAT EIF3M KIF1A MOCS1 KIF26A NOP16 ADAM15 PTMA UBTD2 RIDA TSPAN10 SYNPR CTDSP1 NCCRP1 TM9SF3 RBM4 TXLNG MTUS1 VEGFA DRAP1 ANKRA2 C11orf52

Decreased expression (121):
- EMILIN3 (elastin microfibril interfacer 3)
- CCDC13 (coiled-coil domain containing 13)
- SCN2A (sodium voltage-gated channel alpha subunit 2)
- MMRN2 (multimerin 2)
- EGFLAM (EGF like, fibronectin type III and laminin G domains)
- SOX30 (SRY-box transcription factor 30)
- AHSG (alpha 2-HS glycoprotein)
- FRMPD1 (FERM and PDZ domain containing 1)
- SLCO1C1 (solute carrier organic anion transporter family member 1C1)
- SYTL4 (synaptotagmin like 4)
- IGFL4 (IGF like family member 4)
- ASB14 (ankyrin repeat and SOCS box containing 14)
- NPAP1 (nuclear pore associated protein 1)
- NFAM1 (NFAT activating protein with ITAM motif 1)
- DRICH1 (aspartate rich 1)
- C11orf86 (chromosome 11 open reading frame 86)
- PCDHB4 (protocadherin beta 4)
- NXPH3 (neurexophilin 3)
- SPAM1 (sperm adhesion molecule 1)
- CRIP1 (cysteine rich protein 1)
- ALOX15 (arachidonate 15-lipoxygenase)
- FAM167A (family with sequence similarity 167 member A)
- CKM (creatine kinase, M-type)
- PABPC1L2A (poly(A) binding protein cytoplasmic 1 like 2A)
- TMPRSS4 (transmembrane serine protease 4)
- PNLIPRP1 (pancreatic lipase related protein 1)
- KLK14 (kallikrein related peptidase 14)
- CTSS (cathepsin S)
- PTH1R (parathyroid hormone 1 receptor)
- CNGB3 (cyclic nucleotide gated channel subunit beta 3)
- NYX (nyctalopin)
- MYPN (myopalladin)
- MAGIX (MAGI family member, X-linked)
- CPA2 (carboxypeptidase A2)
- CDX4 (caudal type homeobox 4)
- ETFBKMT (electron transfer flavoprotein subunit beta lysine methyltransferase)
- TWIST2 (twist family bHLH transcription factor 2)
- CADM3 (cell adhesion molecule 3)
- CARMIL3 (capping protein regulator and myosin 1 linker 3)
- PTBP2 (polypyrimidine tract binding protein 2)
- GPNMB (glycoprotein nmb)
- UBR1 (ubiquitin protein ligase E3 component n-recognin 1)
- PPP1R12B (protein phosphatase 1 regulatory subunit 12B)
- LMOD1 (leiomodin 1)
- KRTDAP (keratinocyte differentiation associated protein)
- SULT4A1 (sulfotransferase family 4A member 1)
- WBP1 (WW domain binding protein 1)
- OBSCN (obscurin, cytoskeletal calmodulin and titin-interacting RhoGEF)
- GSAP (gamma-secretase activating protein)
- IQGAP2 (IQ motif containing GTPase activating protein 2)
- NUFIP2 (nuclear FMR1 interacting protein 2)
- NR1D2 (nuclear receptor subfamily 1 group D member 2)
- LIF (LIF interleukin 6 family cytokine)
- CNST (consortin, connexin sorting protein)
- FBXL3 (F-box and leucine rich repeat protein 3)
- CD83 (CD83 molecule)
- SUDS3 (SIN3A corepressor complex component SDS3)
- AMZ1 (archaelysin family metallopeptidase 1)
- INO80B (INO80 complex subunit B)
- TMEM223 (transmembrane protein 223)
- SHC2 (SHC adaptor protein 2)
- IL32 (interleukin 32)
- ZDHHC19 (zDHHC palmitoyltransferase 19)
- RAB20 (RAB20, member RAS oncogene family)
- DYNC1I2 (dynein cytoplasmic 1 intermediate chain 2)
- FOXP1 (forkhead box P1)
- MDFI (MyoD family inhibitor)
- BMP4 (bone morphogenetic protein 4)
- MPZL3 (myelin protein zero like 3)
- POGK (pogo transposable element derived with KRAB domain)
- OTUD6B (OTU deubiquitinase 6B)
- LIN28A (lin-28 RNA binding posttranscriptional regulator A)
- KEAP1 (kelch like ECH associated protein 1)
- GPAA1 (glycosylphosphatidylinositol anchor attachment 1)
- ADAM10 (ADAM metallopeptidase domain 10)
- TBXAS1 (thromboxane A synthase 1)
- TFAP2E (transcription factor AP-2 epsilon)
- EEF1D (eukaryotic translation elongation factor 1 delta)
- ZNF587 (zinc finger protein 587)
- CR2 (complement C3d receptor 2)
- ROBO2 (roundabout guidance receptor 2)
- NSUN6 (NOP2/Sun RNA methyltransferase 6)
- RCOR2 (REST corepressor 2)
- UPK2 (uroplakin 2)
- SMIM36 (small integral membrane protein 36)
- FSD2 (fibronectin type III and SPRY domain containing 2)
- RFX4 (regulatory factor X4)
- ACE (angiotensin I converting enzyme)
- CPAP (centrosome assembly and centriole elongation protein)
- ALX3 (ALX homeobox 3)
- CD247 (CD247 molecule)
- GLIPR1 (GLI pathogenesis related 1)
- FOSL2 (FOS like 2, AP-1 transcription factor subunit)
- MYO15B (myosin XVB)
- RGL1 (ral guanine nucleotide dissociation stimulator like 1)
- UNC13A (unc-13 homolog A)
- ATF5 (activating transcription factor 5)
- GCK (glucokinase)
- ARHGAP21 (Rho GTPase activating protein 21)
- NRG3 (neuregulin 3)
- GRB10 (growth factor receptor bound protein 10)
- NEK1 (NIMA related kinase 1)
- CEP164 (centrosomal protein 164)
- HGH1 (HGH1 cochaperone)
- SUPT20H (SPT20 homolog, SAGA complex component)
- ODAD4 (outer dynein arm docking complex subunit 4)
- COL25A1 (collagen type XXV alpha 1 chain)
- ST3GAL1 (ST3 beta-galactoside alpha-2,3-sialyltransferase 1)
- CCDC63 (coiled-coil domain containing 63)
- FMNL2 (formin like 2)
- PLXNA1 (plexin A1)
- CHST13 (carbohydrate sulfotransferase 13)
- ADM2 (adrenomedullin 2)
- TNFAIP8L2-SCNM1 (TNFAIP8L2-SCNM1 readthrough)
- TGFA (transforming growth factor alpha)
- SH3PXD2B (SH3 and PX domains 2B)
- BTBD10 (BTB domain containing 10)
- CKAP2 (cytoskeleton associated protein 2)
- POP7 (POP7 ribonuclease P/MRP subunit)
- LRFN5 (leucine rich repeat and fibronectin type III domain containing 5)
- SEC24B (SEC24 homolog B, COPII component)
